CPC006 A673 6H-BRD-K05649647-20.0
Homo sapiens, Enrichr library LINCS L1000 Chem Pert

Set type: genes differentially expressed after treatment with a drug or compound
Resource: https://clue.io/

Up-regulated or higher (168):
ENSA, CCL25, CHST5, CPNE6, KRT10, ADRA2A, SRPK3, DMPK, SRGN, KCNMA1, COL8A2, PODNL1, HEPH, CHN2, DIMT1, RGS5, SPATA6, PRKCI, NQO2, SPINK2, CFLAR, F7, ATP2C1, DYNLT1, CYP39A1,
PPP1R14B, PLSCR2, CDKL1, PRX, RPA2, EPN2, BLOC1S1, BUB1, SLC22A5, MAPKAPK5-AS1, C1orf56, ACTN2, OSER1, C2CD5, NPM1, SOX11, ANK1, EDEM3, BCAR3, BBLN, IAPP, VEGFA, DBNDD1, FBXL5, CBLL1,
ERC2, ICA1, CRB1, EDA2R, ACP1, HEMK1, CCNC, AMZ2, SQLE, SLC3A2, ATP11B, TCF7, GADD45A, RPL18, HCRTR2, GTSE1, POP5, SOD2, CFAP410, PKLR, RPA1, ASMTL, SLC38A7, GDI2, TNPO2,
ABR, CLEC7A, NPM3, VAMP2, EIF5A, RNASEH2A, GID8, CLPP, PLS3, JUN, ADH5, HSD17B11, RAB11FIP2, ACTB, ERBB3, SPN, PLTP, SLC30A10, ZNF287, SLC22A1, CAT, BBIP1, SPPL2B, ARHGAP28, HESX1,
SRC, RFX1, CNTN1, MNAT1, RFPL2, H4C1, RIMS2, CRTAP, DCAF10, ADRA2B, SLC29A1, SLC38A6, TNK2, RHOV, SNAPC3, PLXDC1, CSHL1, POLR3F, CAV2, REEP4, POLR2J, PLVAP, PLXNB1, MAIP1, GRID2,
C5, VWA7, ASRGL1, MARS1, SIKE1, POLD4, COQ8A, ASB4, FRZB, NPEPL1, CPA4, YJU2, ANP32A, SLC35E2A, PLSCR4, ADCY2, SSTR3, ATP2B2, FRS3, FSCN1, CSNK1A1, EPAS1, GLUL, NXT1, PLP1,
PODXL, CDH3, MTNAP1, SERPINB3, TRIM13, PSMB1, PRKAG2, LSM14A, CZIB, CA14, IFNA2, CROCC, FBXL12, PLXNA1, OR7C1, PLOD2, RPL31, SLC35E1

Down-regulated or lower (55):
APOA1, ALDH3A2, IPO7, MMP1, ANO10, IGFBP1, NPAS1, BTD, DNAH6, ZNHIT2, MTCL1, ITPKA, CCL5, DKK3, GP2, ZNF586, ATXN2L, ADAMTS6, ASAP2, SEC63, COPZ1, SNHG32, ARHGAP19, HSPH1, IGHM,
ID4, LHX1, AOAH, CD14, BCKDHB, ARHGAP22, AOX1, EHMT1, HLA-DRB4, CIAPIN1, ALX3, CLN8, MELK, TDRD3, GP9, ARHGEF17, ACAD8, IL12A, HTR5A, ZNF783, BABAM2, ADSL, IFT74, FOXM1, GYS1,
CALU, KIF22, NTRK2, NOX4, AP3S2
